IL18BP
Homo sapiens, CM4AI KOLF21J CRISPRi Gene Perturbation Atlas, Harmonizome

Up-regulated genes (197):
PKDREJ, KLLN, ACSM5, RNASE1, APIP, MYH7, ICAM5, GCOM1, ADIRF, HPX, ARF3, PFN4, U2AF1L4, KCNJ2, VSIR, AEBP1, PITX1, WDR93, HHIPL2, C1QL4, SPEF2, PLG, BSX, GTF2A1L, IDI2,
PTPN7, SVOP, MED12, LMOD2, BDKRB2, RBM12, REP15, H3-5, ATAD3B, KASH5, PTPRB, PAX5, CDH10, MAP1B, BLNK, UPK3B, GRAPL, FAM25G, FDXACB1, TNNI1, BRICD5, NDRG1, DIRAS2, NPBWR1, RGCC,
ESPNL, ANKRD62, ALKAL1, AOC2, BPTF, CPHXL, PDYN, SPATA31G1, EBF2, NUP58, P2RX7, GCSAM, ROBO4, CCDC63, PEAK3, FIBIN, F7, GOLGA6B, IBSP, LANCL3, SLC28A3, MAJIN, IL11, MTTP, FRK,
CIMIP7, KCNF1, ABCG4, NT5C1B, HPR, OR4D1, CELA3B, UPP2, HSPB9, TSKS, HRH4, DPEP2, BLID, MYOCOS, GTSF1, NUTM2A, MINDY4B, NUTM2B, CEACAM20, SCNN1G, TBX4, TMEM212, ERFE, UCP3, UROC1,
SPMIP8, RELN, MUC22, TCP11, ZNF99, CACNG2, SPOCK2, NUTM2D, WFDC11, TSPAN1, ANKRD30B, APOB, IL23R, NDUFA10, ADAD2, CLDN14, PDE6A, ADGRG3, TRIM60, SLC16A8, NTRK2, ATP10D, SLC10A6, CD1C, SMIM17,
ZC3H11C, VCX3B, OR52P1, FOXA1, CCNI2, RABL2A, ALLC, TDRD10, RPAP1, AXDND1, LECT2, CDX2, AQP4, OR6F1, OAZ3, PDZD9, BMX, KCNJ1, ANGPTL6, CX3CR1, COL15A1, NPIPA7, RASGRF1, CAPN14, RAP2A,
KY, SYT7, NPIPB12, LMNTD2, KCNA6, DNASE2B, DPY30, CFAP299, GBP4, MEIS2, PKP1, TM4SF20, SHTN1, CD34, MROH2A, PHLDA2, ARHGEF38, TMEM88, SLC6A3, CD300A, LHFPL7, VEGFA, RGR, HES2, GPR35,
ROM1, BTBD19, CHI3L2, KCNJ11, IFI16, PAGR1, MYO7A, GFY, CCDC9B, TBCK, ASCL1, ZNF831, HLA-DRB5, MAMLD1, PRSS53, NME8, SFTA2, BLTP2, CXCR4, MLEC, TMEM68, METTL8
